Organism: Homo sapiens
Source: Enrichr library LINCS L1000 Chem Pert
Set type: genes differentially expressed after treatment with a drug or compound
Resource: https://clue.io/

Up-regulated or higher (167):
HOXB8 ANKRD17 C11orf71 HOMER2 DSG2 CGREF1 ARID1A ANKRD10 JPT2 CCDC59 ARL6IP1 AP2S1 IER3IP1 CDH4 ABCA5 GPR176 TBC1D1 HOXA1 TBC1D9 C1QB STUM BATF EDEM3 KIF2C KCNK1
AURKA EPS8L1 TAF1A BCLAF1 EIF1AX HNRNPAB NAXD ANGPTL2 H2AC11 CCDC6 HEMK1 GPR22 PRNP CACNG4 ALX3 CD44 ATP2B4 FAM149B1 CALU GRM5 AKR1A1 EMC7 ZNF148 FRY ATP11A
CEP72 CCL7 G3BP1 OPRM1 CHD8 ATP6V0E1 TRIM13 HIGD1B CDH15 DPYSL3 CCL25 MAOB GNAI3 PPIL2 BCL7A GZMA GABRB3 CACNA1I ALDH3A1 CYP3A7 CACNG5 UBQLN2 PRKAG2 BCL6 BMP10
CHI3L1 CAPN10 CEACAM21 POLR1C MYOZ2 KCND2 AKIRIN2-AS1 AQP1 CYTH1 TMT1A REG1CP ACKR4 ADAMTS7 HGD AAK1 NOS3 NPAS1 EN1 DHRS12 DPM2 ATP2B1 ATP1A1 NUSAP1 ECH1 NOTCH1
ARHGAP33 HNF4G SYK CHP2 CEP76 C1QA SLC5A6 DGCR11 PWP1 HNF1A CARMIL1 COCH AKR1B1 HYMAI BRWD1 RREB1 SLC26A1 FMO2 FBXW10B ARID5B CLDN7 IKBKE UTP14A PKP3 SIRT3
COL1A1 ARIH1 STX1A ATXN2L BAP1 CCR9 NRP1 CETN1 SH3BP5 PHKB CCKBR RIPOR1 PRMT2IP HDAC6 RNGTT ATP5F1D C1orf35 NABP1 BAG4 APOO CTRL CA4 PPP4C H2BC4 H4C4
AMDHD2 HIGD2A NOP14-AS1 ZC3H7B LAP3 PRCP HCG4B CEACAM1 LAMB4 FOXF1 XBP1 EFHD1 CELP NALF2 ARHGAP35 DNTTIP2 GPR107

Down-regulated or lower (81):
LYRM1, NRAS, CSF2RA, LHX1, HFE, EML3, IL1B, CSNK1A1, CENPC, PPP1R16B, MACF1, PLEKHH3, CD46, SNHG20, OAS1, ARHGAP19, MELK, OR7C1, COX7B, TRIB3, PSG3, ARPC2, LPGAT1, WASHC4, COX7A2,
FAM174B, GJB3, PAK6, CDHR1, ASPN, CTRB2, ACAA1, AGGF1, APRT, CMAS, BBS4, ITSN2, CDC45, TP53BP1, FAP, ACSL5, ASB4, ITGB3, DMAC2L, ATP9B, USP14, IFI44L, CYREN, ALDOB, JMJD7,
ADAMTS2, GOLT1B, KAZN, PCM1, RSU1, HSPH1, ASF1A, CCN1, DOCK6, GFPT1, TOX4, DCAF7, COG7, AOX1, PTPN21, PGGT1B, FEV, ADRA1A, LILRB3, DKC1, CRYZ, DNPH1, FOXO4, CTSE, TMEM258,
VIPAS39, BNC2, GNAT1, PTK2B, GCNT3, CRYGA

Gene list: CPC017 A549 6H-BRD-K23478508 (digoxin)-10.0
